# CPC006 PL21 6H-cyclosporine-10.0

Organism: Homo sapiens
Source: Enrichr library LINCS L1000 Chem Pert
Set type: genes differentially expressed after treatment with a drug or compound
Resource: https://clue.io/

Up-regulated or higher (88):
- ABCA5 (ATP binding cassette subfamily A member 5)
- ABCA6 (ATP binding cassette subfamily A member 6)
- ABHD6 (abhydrolase domain containing 6, acylglycerol lipase)
- ADAMTS8 (ADAM metallopeptidase with thrombospondin type 1 motif 8)
- ADH5 (alcohol dehydrogenase 5 (class III), chi polypeptide)
- ADRA1A (adrenoceptor alpha 1A)
- ALDOB (aldolase, fructose-bisphosphate B)
- ANK1 (ankyrin 1)
- ANKRD12 (ankyrin repeat domain 12)
- AOX1 (aldehyde oxidase 1)
- APAF1 (apoptotic peptidase activating factor 1)
- ARID4B (AT-rich interaction domain 4B)
- ASPN (asporin)
- ASRGL1 (asparaginase and isoaspartyl peptidase 1)
- ATG9A (autophagy related 9A)
- ATP6V0E1 (ATPase H+ transporting V0 subunit e1)
- BAHCC1 (BAH domain and coiled-coil containing 1)
- BBLN (bublin coiled coil protein)
- BRD3OS (BRD3 opposite strand)
- C2CD5 (C2 calcium dependent domain containing 5)
- C5 (complement C5)
- CABP5 (calcium binding protein 5)
- CACYBP (calcyclin binding protein)
- CALU (calumenin)
- CASKIN2 (CASK interacting protein 2)
- CBLL1 (Cbl proto-oncogene like 1)
- CCND2 (cyclin D2)
- CD163 (CD163 molecule)
- CD40 (CD40 molecule)
- CDC14B (cell division cycle 14B)
- CDH3 (cadherin 3)
- CDHR1 (cadherin related family member 1)
- CIZ1 (CDKN1A interacting zinc finger protein 1)
- CLCNKB (chloride voltage-gated channel Kb)
- CLOCK (clock circadian regulator)
- CNOT7 (CCR4-NOT transcription complex subunit 7)
- CPA2 (carboxypeptidase A2)
- CTRB2 (chymotrypsinogen B2)
- DLEC1 (DLEC1 cilia and flagella associated protein)
- ELOC (elongin C)
- EMX1 (empty spiracles homeobox 1)
- ENPP1 (ectonucleotide pyrophosphatase/phosphodiesterase 1)
- EP300 (EP300 lysine acetyltransferase)
- ERLIN1 (ER lipid raft associated 1)
- EXOSC4 (exosome component 4)
- FCAR (Fc alpha receptor)
- GAPDH (glyceraldehyde-3-phosphate dehydrogenase)
- GRID2 (glutamate ionotropic receptor delta type subunit 2)
- GYS1 (glycogen synthase 1)
- H3C11 (H3 clustered histone 11)
- HLF (HLF transcription factor, PAR bZIP family member)
- HLTF (helicase like transcription factor)
- HMBS (hydroxymethylbilane synthase)
- IL16 (interleukin 16)
- IL21R (interleukin 21 receptor)
- IL22RA1 (interleukin 22 receptor subunit alpha 1)
- IMPDH1 (inosine monophosphate dehydrogenase 1)
- INF2 (inverted formin 2)
- ING1 (inhibitor of growth family member 1)
- KAT8 (lysine acetyltransferase 8)
- KCND3 (potassium voltage-gated channel subfamily D member 3)
- KLHL27 (kelch like family member 27)
- LETM1 (leucine zipper and EF-hand containing transmembrane protein 1)
- LSM14A (LSM14A mRNA processing body assembly factor)
- MAPKAPK2 (MAPK activated protein kinase 2)
- MARS1 (methionyl-tRNA synthetase 1)
- MNAT1 (MNAT1 component of CDK activating kinase)
- NPAS1 (neuronal PAS domain protein 1)
- NQO2 (N-ribosyldihydronicotinamide:quinone dehydrogenase 2)
- NR0B2 (nuclear receptor subfamily 0 group B member 2)
- NVL (nuclear VCP like)
- OAT (ornithine aminotransferase)
- OGT (O-linked N-acetylglucosamine (GlcNAc) transferase)
- PLA2G2E (phospholipase A2 group IIE)
- PPIA (peptidylprolyl isomerase A)
- PTPRJ (protein tyrosine phosphatase receptor type J)
- SHB (SH2 domain containing adaptor protein B)
- SLC19A4P (solute carrier family 19 member 4, pseudogene)
- SLC29A1 (solute carrier family 29 member 1 (Augustine blood group))
- SNHG20 (small nucleolar RNA host gene 20)
- SNX7 (sorting nexin 7)
- TAPBPL (TAP binding protein like)
- TBC1D1 (TBC1 domain family member 1)
- TGFBR2 (transforming growth factor beta receptor 2)
- TNFRSF11B (TNF receptor superfamily member 11b)
- TRIM13 (tripartite motif containing 13)
- WASHC3 (WASH complex subunit 3)
- XPNPEP2 (X-prolyl aminopeptidase 2)

Down-regulated or lower (39):
- CYB5R4 (cytochrome b5 reductase 4)
- IGHM (immunoglobulin heavy constant mu)
- CNOT6 (CCR4-NOT transcription complex subunit 6)
- HFE (homeostatic iron regulator)
- EML3 (EMAP like 3)
- UTP25 (UTP25 small subunit processome component)
- ASAP3 (ArfGAP with SH3 domain, ankyrin repeat and PH domain 3)
- ACTB (actin beta)
- EAF2 (ELL associated factor 2)
- HSPH1 (heat shock protein family H (Hsp110) member 1)
- DUSP1 (dual specificity phosphatase 1)
- RPP38 (ribonuclease P/MRP subunit p38)
- FOXG1 (forkhead box G1)
- CCDC181 (coiled-coil domain containing 181)
- CD7 (CD7 molecule)
- CRIPT (CXXC repeat containing interactor of PDZ3 domain)
- DNAJC9 (DnaJ heat shock protein family (Hsp40) member C9)
- KCND2 (potassium voltage-gated channel subfamily D member 2)
- SESN1 (sestrin 1)
- AHCYL2 (adenosylhomocysteinase like 2)
- MELK (maternal embryonic leucine zipper kinase)
- CTNNA1 (catenin alpha 1)
- SKIC2 (SKI2 subunit of superkiller complex)
- BAIAP2 (BAR/IMD domain containing adaptor protein 2)
- CENPC (centromere protein C)
- ADGRE5 (adhesion G protein-coupled receptor E5)
- GART (phosphoribosylglycinamide formyltransferase, phosphoribosylglycinamide synthetase, phosphoribosylaminoimidazole synthetase)
- PSMA7 (proteasome 20S subunit alpha 7)
- ARL6IP4 (ARF like GTPase 6 interacting protein 4)
- HEMK1 (HemK methyltransferase 1, mitochondrial release factors N(5)-glutamine)
- PLPP1 (phospholipid phosphatase 1)
- KIF20A (kinesin family member 20A)
- PRAF2 (PRA1 domain family member 2)
- CCR9 (C-C motif chemokine receptor 9)
- DLGAP1 (DLG associated protein 1)
- ESR1 (estrogen receptor 1)
- ELAVL1 (ELAV like RNA binding protein 1)
- GHRHR (growth hormone releasing hormone receptor)
- DCTN5 (dynactin subunit 5)
